Set: BRD-K13662825_dinaciclib_PC3_24_h_1.11_um
Species: Homo sapiens
Database: Harmonizome dataset LINCS L1000 CMAP Signatures of Differentially Expressed Genes for Small Molecules
Set type: small molecule perturbation
Association: gene-small molecule associations by differential expression of gene following small molecule perturbation
Measurement: gene expression by L1000 assay

Increased expression (89):
- 1060P11.3
- ADD3 (adducin 3)
- ADH1B (alcohol dehydrogenase 1B (class I), beta polypeptide)
- AHR (aryl hydrocarbon receptor)
- AKR1C1 (aldo-keto reductase family 1 member C1)
- AKR1C2 (aldo-keto reductase family 1 member C2)
- AKR1C3 (aldo-keto reductase family 1 member C3)
- AQP1 (aquaporin 1 (Colton blood group))
- AREG (amphiregulin)
- ARL3 (ARF like GTPase 3)
- BLNK (B cell linker)
- BSCL2 (BSCL2 lipid droplet biogenesis associated, seipin)
- BZW2 (basic leucine zipper and W2 domains 2)
- CADM1 (cell adhesion molecule 1)
- CALD1 (caldesmon 1)
- CD302 (CD302 molecule)
- CD4 (CD4 molecule)
- CD46 (CD46 molecule)
- CETN2 (centrin 2)
- CFB (complement factor B)
- CITED2 (Cbp/p300 interacting transactivator with ED-rich tail 2)
- CKB (creatine kinase B)
- CLU (clusterin)
- COL11A1 (collagen type XI alpha 1 chain)
- COQ8A (coenzyme Q8A)
- COXFA4 (cytochrome c oxidase associated subunit FA4)
- CRISP3 (cysteine rich secretory protein 3)
- CTSO (cathepsin O)
- CXCL10 (C-X-C motif chemokine ligand 10)
- CXCL2 (C-X-C motif chemokine ligand 2)
- DCTD (dCMP deaminase)
- DNAJC6 (DnaJ heat shock protein family (Hsp40) member C6)
- DSE (dermatan sulfate epimerase)
- DST (dystonin)
- EGR1 (early growth response 1)
- ENPP2 (ectonucleotide pyrophosphatase/phosphodiesterase 2)
- EPHX1 (epoxide hydrolase 1)
- FAM149A (family with sequence similarity 149 member A)
- FGFR3 (fibroblast growth factor receptor 3)
- FHL1 (four and a half LIM domains 1)
- FMO2 (flavin containing dimethylaniline monoxygenase 2)
- FMO3 (flavin containing dimethylaniline monoxygenase 3)
- FOS (Fos proto-oncogene, AP-1 transcription factor subunit)
- FOXF1 (forkhead box F1)
- GATM (glycine amidinotransferase)
- GLIPR1 (GLI pathogenesis related 1)
- GPM6A (glycoprotein M6A)
- GPNMB (glycoprotein nmb)
- GPX3 (glutathione peroxidase 3)
- GZMB (granzyme B)
- HBB (hemoglobin subunit beta)
- HBD (hemoglobin subunit delta)
- HGF (hepatocyte growth factor)
- HLA-DMA (major histocompatibility complex, class II, DM alpha)
- HLA-DQA1 (major histocompatibility complex, class II, DQ alpha 1)
- IL1R1 (interleukin 1 receptor type 1)
- IL6 (interleukin 6)
- IL7R (interleukin 7 receptor)
- MAN1A1 (mannosidase alpha class 1A member 1)
- MAOA (monoamine oxidase A)
- MDFIC (MyoD family inhibitor domain containing)
- NR4A2 (nuclear receptor subfamily 4 group A member 2)
- P4HTM (prolyl 4-hydroxylase, transmembrane)
- PAK1 (p21 (RAC1) activated kinase 1)
- PCBP2 (poly(rC) binding protein 2)
- PDGFC (platelet derived growth factor C)
- PHACTR2 (phosphatase and actin regulator 2)
- PLXNB2 (plexin B2)
- RASA4 (RAS p21 protein activator 4)
- RHOB (ras homolog family member B)
- SCARB2 (scavenger receptor class B member 2)
- SCP2 (sterol carrier protein 2)
- SEL1L3 (SEL1L family member 3)
- SELENOP (selenoprotein P)
- SERPINA1 (serpin family A member 1)
- SERPINA3 (serpin family A member 3)
- SERPINA5 (serpin family A member 5)
- SLC16A4 (solute carrier family 16 member 4)
- SPP1 (secreted phosphoprotein 1)
- STC1 (stanniocalcin 1)
- SYT1 (synaptotagmin 1)
- TBX2 (T-box transcription factor 2)
- TCTN1 (tectonic family member 1)
- TGFBI (transforming growth factor beta induced)
- TMEM47 (transmembrane protein 47)
- TMT1A (thiol methyltransferase 1A)
- TXNIP (thioredoxin interacting protein)
- UCHL1 (ubiquitin C-terminal hydrolase L1)
- WIF1 (Wnt inhibitory factor 1)

Decreased expression (86):
- ABCF3 (ATP binding cassette subfamily F member 3)
- ACBD3 (acyl-CoA binding domain containing 3)
- AHNAK2 (AHNAK nucleoprotein 2)
- AKAP12 (A-kinase anchoring protein 12)
- ATP1B1 (ATPase Na+/K+ transporting subunit beta 1)
- AZGP1 (alpha-2-glycoprotein 1, zinc-binding)
- BAG3 (BAG cochaperone 3)
- BAG5 (BAG cochaperone 5)
- BASP1 (brain abundant membrane attached signal protein 1)
- BEX3 (brain expressed X-linked 3)
- BLCAP (BLCAP apoptosis inducing factor)
- CALML5 (calmodulin like 5)
- CASP7 (caspase 7)
- CDC20 (cell division cycle 20)
- CDC25B (cell division cycle 25B)
- CEACAM5 (CEA cell adhesion molecule 5)
- CHORDC1 (cysteine and histidine rich domain containing 1)
- CRK (CRK proto-oncogene, adaptor protein)
- DKK1 (dickkopf Wnt signaling pathway inhibitor 1)
- DUSP4 (dual specificity phosphatase 4)
- DUSP6 (dual specificity phosphatase 6)
- EIF5 (eukaryotic translation initiation factor 5)
- FHL2 (four and a half LIM domains 2)
- FOSL1 (FOS like 1, AP-1 transcription factor subunit)
- FOXJ3 (forkhead box J3)
- GABRP (gamma-aminobutyric acid type A receptor subunit pi)
- GDF15 (growth differentiation factor 15)
- GTPBP8 (GTP binding protein 8)
- HNRNPL (heterogeneous nuclear ribonucleoprotein L)
- HOXA10 (homeobox A10)
- HOXB7 (homeobox B7)
- HSD17B2 (hydroxysteroid 17-beta dehydrogenase 2)
- HSPA8 (heat shock protein family A (Hsp70) member 8)
- HSPH1 (heat shock protein family H (Hsp110) member 1)
- ISG20 (interferon stimulated exonuclease gene 20)
- ITGA6 (integrin subunit alpha 6)
- ITPKB (inositol-trisphosphate 3-kinase B)
- KLK11 (kallikrein related peptidase 11)
- KRT14 (keratin 14)
- KRT15 (keratin 15)
- KRT17 (keratin 17)
- KRT23 (keratin 23)
- KRT6B (keratin 6B)
- KRT7 (keratin 7)
- LDLR (low density lipoprotein receptor)
- MAFF (MAF bZIP transcription factor F)
- MALL (mal, T cell differentiation protein like)
- MAP4K4 (mitogen-activated protein kinase kinase kinase kinase 4)
- MLPH (melanophilin)
- MRPS2 (mitochondrial ribosomal protein S2)
- MYBPC1 (myosin binding protein C1)
- NES (nestin)
- NRN1 (neuritin 1)
- NUP62 (nucleoporin 62)
- PCLAF (PCNA clamp associated factor)
- PLAC8 (placenta associated 8)
- PMM2 (phosphomannomutase 2)
- PNP (purine nucleoside phosphorylase)
- POLE2 (DNA polymerase epsilon 2, accessory subunit)
- PTPRE (protein tyrosine phosphatase receptor type E)
- PUF60 (poly(U) binding splicing factor 60)
- RAE1 (ribonucleic acid export 1)
- RGS2 (regulator of G protein signaling 2)
- RIN2 (Ras and Rab interactor 2)
- S100P (S100 calcium binding protein P)
- SERPINB5 (serpin family B member 5)
- SLC16A3 (solute carrier family 16 member 3)
- SLC7A1 (solute carrier family 7 member 1)
- SOX9 (SRY-box transcription factor 9)
- SPRY2 (sprouty RTK signaling antagonist 2)
- SUV39H1 (SUV39H1 histone lysine methyltransferase)
- SYNM (synemin)
- TBC1D8 (TBC1 domain family member 8)
- TCN1 (transcobalamin 1)
- TFAP2C (transcription factor AP-2 gamma)
- TIMM9 (translocase of inner mitochondrial membrane 9)
- TM4SF1 (transmembrane 4 L six family member 1)
- TRAPPC3 (trafficking protein particle complex subunit 3)
- TSPYL5 (TSPY like 5)
- TXLNA (taxilin alpha)
- TXNRD1 (thioredoxin reductase 1)
- UBE2C (ubiquitin conjugating enzyme E2 C)
- USP22 (ubiquitin specific peptidase 22)
- VGLL4 (vestigial like family member 4)
- WEE1 (WEE1 G2 checkpoint kinase)
- YBX3 (Y-box binding protein 3)
